# Ethanol-6000 mg/kg in Saline-Rat-Liver-0.25d

Organism: Rattus norvegicus
Source: Enrichr library DrugMatrix
Set type: genes differentially expressed in rat or human cells and tissues after a compound
Resource: https://ntp.niehs.nih.gov/drugmatrix/

Up-regulated or higher (275):
Ppcs, Ak2, Sephs2, Cisd1, Slc16a1, Me1, Ahcy, Ube2g2, Rpl10a, Smad5, Mrps5, G6pc1, Cycs, C4bpb, S100b, Foxa3, Zfp36l1, Ppm1f, Atp5f1c, Prxl2b, Fzd5, Khk, Rbbp7, Ets2, Ndufb5,
Rps8, Tgoln2, Tnfrsf12a, P4hb, Rai14, Cox7b, Sar1b, Mgat2, Glod5, Cebpd, Ldha, Gsr, Calm2, Sert1, Slc2a5, Col4a1, Jun, Pon1, Psmd6, Osgin1, Nptxr, Gys2, Tln2, Trnt1, UGT1A6,
Cdh1, Mgst1, Pttg1ip, Nqo1, Slc25a25, Inhbe, Rpl23, Hmox1, Gnmt, Fkbp11, Per1, Vmp1, Adora3, Lurap1l, Nudt4, Papss1, Phlda3, Apoa1, Junb, Rpl12, Parp16, Ccng1, Cops9, Gpha2, Mat1a,
Fetub, Atp5mf, Trib1, Cox5a, Scn4a, Fasn, Rcl1, Tnfrsf9, P2rx2, Sqor, Tsc22d1, Comt, Eef1b2, Atp5f1a, Fbp1, Mgat3, Rps17, Hspa5, Akap4, Hdip1, Gc, Ifrd1, Prph, Slc7a12, Rps3a,
Emc3, Tat, Nupr1, Rrp7a, Rnf139, Bag3, Atp5mc1, Cyp1a2, Icam1, Cdkn1a, Atp5mc3, Apoo, Phb2, Pts, Enc1, Agt, Cxcl1, Chchd3, Orm1, Faap24, Pabir1, Pnrc1, Taldo1, S100a9, Acly,
Nlgn2, Alb, Sult1a1, Atp5po, Mfsd2a, Crem, C1qbp, Sigmar1, Rps20, Srd5a1, Serpini2, Dapk1, Pld2, Ube2b, Dlat, Spon2, Atp1b1, Vps51, Chst10, Rps11, Srxn1, Havcr1, Pgk1, Hp, Ndufv2,
Perp, Klf6, Ptgis, Minpp1, Plk2, Aspg, Rdh16, Tfrc, Serpina10, Uqcrh, G0s2, Sik1, Pck1, Timm10, Sec22b, Hspb8, Cyp1a1, Hadh, Fos, Popdc2, Ghdc, Sumo3, Pecr, Asic3, Inpp5b,
Gcgr, Lage3, Ndufb7, Slc20a1, Ctsl, Ibsp, Kmt2b, Banf1, Hmga2, Sds, Kcna2, Ppp1r3c, Dazap1, Shmt2, Cstb, Atp5pb, Abtb2, Zfp36, Psma6, Apcs, Pklr, Atf3, Shfl, Micos10, Nradd,
Fmo5, Serp1, Ethe1, Smim14, Oaf, Pdk1, Mmp2, Pfdn1, Pdk4, Bkgd, Insig2, Rab5if, Tnfrsf11b, Rpl32, Anapc2, Nme2, Mal2, A2m, Hspe1, Ptpn7, Slc38a2, Rpl39, Pgam1, Gadd45a, RGD1561181,
Mag, Katnbl1, Vkorc1, Chac1, Slc25a3, Lman1, Psmb10, Ldhal1, Ndufb8, Immt, Dusp2, Ndufa5, Retreg1, Gckr, Fgb, Scp2, Ier2, Hmgcr, Tpm4, Capn15, Mobp, Itih4, Tm4sf4, Pgap6, Rpl6,
Mrps35, Btg2, Leng9, Slc37a4, Pah, Smco4, Peli1, Vamp4, Ppp2ca, Pxmp2, Hnrnpk, Rps15, Ceacam9, Adra1b, Stat3, Gdf15, Tacr1, Acta2, Sult2a1, LOC120101643, Serpina11, Serpina3n, Rps6, Rab38, Hspa8

Down-regulated or lower (325):
Abcb11, Abcb6, Abcc2, Abcc6, Abhd14b, Acaa1b, Acaa2, Acadl, Acadm, Acads, Acadvl, Acox1, Acox2, Acp2, Acsl1, Acsl4, Adh1c, Adh4, Adi1, Adss2, Adtrp, Aif1, Ak3, Akr1c14, Akr7a3,
Alad, Aldh3a2, Amacr, Amfr, Ammecr1l, Anapc5, Ang, Ankrd46, Aox1, Apoa2, Apoc1, Apoe, Arap1, Asgr1, Asgr2, Atp5mc2, Avpr1a, Azgp1, Baat, Bnip3l, Bsg, Btbd2, Bzw1, C18h18orf32, C1qa,
C4bpa, C9, Ca3, Ca5a, Carhsp1, Cavin3, Ccl6, Cd302, Cd74, Cdc42, Cdh17, Cdo1, Cebpa, Cela1, Ces1c, Ces1e, Cfi, Cib2, Cldn3, Clec4f, Cmbl, Cops4, Copz1, Cpb2, Cpn1,
Creg1, Crym, Csad, Csde1, Ctdsp1, Cth, Ctsc, Ctsf, Cul3, Cxcl12, Cyb5a, Cyp2a2, Cyp2c11, Cyp2c22, Cyp2c6, Cyp2e1, Cyp2f4, Cyp3a18, Cyp3a23-3a1, Cyp4f6, Cyp51, Cyp7a1, Dab2ip, Dcxr, Ddc,
Decr1, Dhrs3, Dhtkd1, Diaph1, Dio1, Dnaja2, Dnase1l3, Dnpep, Dpyd, Dpys, Dus1l, Echdc2, Eef2, Egfr, Ehhadh, Ei24, Enpep, Enpp2, Ephx1, Ephx2, Erlin1, Exosc4, Fabp1, Fabp7, Fads1,
Fads2, Fahd1, Fbxo9, Fbxw5, Fcgrt, Fcna, Fmo1, Ftcd, Furin, Gamt, Gars1, Gbe1, Gclm, Gdi2, Gjb1, Glul, Glyatl2, Gnpnat1, Grhpr, Gsta2, Gstm1, Gstp1, Gstt3, Gucy1b2, Guk1,
Hacl1, Hao2, Hmgn1, Hnrnpm, Hprt1, Hrg, Hsd17b2, HSD3B, Hsd3b7, Igfbp3, Inmt, Ip6k1, Isca2, Jade1, Kat2b, Pnp, Klkb1, Kynu, Lamp1, Lamp2, Lamtor2, Larp4b, Lcat, Lgals8, Lias,
LOC100125365, LOC100910973, Lrp1, Ltap1, Macrod1, Man2c1, Maob, Map2k5, Marchf6, Mccc1, Mdh2, Mgat4b, Mocs1, Mpst, Mrpl28, Mrpl9, Mrps33, Mrps7, Msmo1, Mtarc2, Mterf4, Mvd, Mvk, Myd88, Naxd,
Ncl-ps1, Nedd4, Nfib, Nipsnap3a, Nit1, Nit2, Nme3, Nnt, Npm1, Nr0b2, Nrep, Nsdhl, Oas1k, Osbpl9, Papss2, Paxx, Pdia3, Pdia4, Pemt, Pfdn5, Pgrmc1, Pigr, Pip4p1, Plbd2, Plg,
Plpp3, Pmpca, Ppp2r1b, Prdx1, Prdx4, Prelid1, Prkd3, Proc, Prodh2, Psma1, Psma4, Psma5, Psmb7, Psmc2, Psme1, Rab11a, Rab29, Rbp1, Rdh5, Reep6, Reln, Retsat, RGD1564906, RGD1565157, RGD1565889,
Rnase4, Rnf10, Rnf128, Rnls, Rpl10, Rps19, RT1-Da, Sc5d, Scarb1, Sdf2l1, Selenbp1, Selenof, Selenop, Sephs1, Serpina3c, Serpina3m, Serpind1, Sft2d2, Slc10a1, Slc22a18, Slc22a7, Slc27a2, Slc40a1, Slc66a2, Slco1a1,
Slco2b1, Snrnp25, Sod1, Sparc, Spcs3, Spp2, Srsf5, Ssna1, St3gal6, Stac3, Stard10, Stat2, Stmp1, Stradb, Stt3b, SULT1C1, Sult1e1, Swi5, Tcea3, Tcp1, Tm9sf2, Tmbim6, Tmed7, Tmem14c, Tmem176a,
Tmem205, Tmem218, Tmem223, Tmem50a, Tmem53, Tmt1a, Tram1, Tsku, Tspan12, Tst, Tubb4b, Txn1, Tyrobp, Ube2r2, Ugp2, Ugt2b15, Upb1, Use1, Uso1, Usp18, Vtn, Wbp2, Xpo7, Xylb, Yipf1
